Organism: Homo sapiens
Source: Enrichr library LINCS L1000 Chem Pert
Set type: genes differentially expressed after treatment with a drug or compound
Resource: https://clue.io/

Up-regulated or higher (86):
ACO2 ADK ADRA1A AFTPH ARHGAP12 ASAH1 ATAD2 ATP1B1 ATP6V1E1 ATRX BAZ2A CASKIN2 CBFA2T2 CCND2 CENPN CEP72 CHAC1 CLCNKB CLDN18 CLEC16A CLIP1 CLPP CNOT4 COL2A1 DDR2
DECR2 DKFZP434A062 DKK3 DNMT1 DPM3 EOLA1 ETS1 FAM234B FBXO7 FTSJ1 HUNK HUS1 IDUA IFNGR1 IFRD1 IPO9 ITGB3 ITGBL1 ITM2B KATNA1 KAZN KCNMA1 KIF1B KLHL20 LHX3
LOX MAP7D1 MARS1 MFNG MLEC MPZL1 NEMP1 NOX4 NR0B1 NR0B2 NR2E3 NRG1 NTRK2 OSM PACC1 PCNA PGAM1 PPIA PPP1CA PRR14 PTPRJ PVALB PVR RBM42 RPS6KB1
SFRP1 SULT1E1 TAF4 TAFAZZIN TBC1D1 TCP11L1 TLE4 TNK2 TRAM2 WASHC3 ZKSCAN5

Down-regulated or lower (75):
GOLGA2 KYAT3 RXYLT1 FHL2 FNBP1 ZNF443 EPAS1 GZMA AGL CUL4B OPLAH APOO DOC2B IGHM CMA1 ASIC2 CDK17 SLC35F6 ESRP2 SPEN ARHGAP28 MAP2K7 FBN1 CNOT6 LHCGR
EPHA3 BCAT1 RFX5 ADGRB3 HNRNPH2 PAFAH1B3 ABL1 CREBBP BTC EFCAB11 CD7 AVL9 FBXL6 WASF3 DENND3 COG7 FBXO9 EAF2 ABLIM1 GPLD1 RAI14 EXTL3 NALF2 HADHB CYP3A43
IKBKB TBXA2R BCL7A FPR2 TSPAN6 FOXG1 FN1 HSF1 CRIPT ADGRE5 DUSP4 TMEM267 PPIL2 CPS1 GAR1 GYS1 CALCOCO1 EIF1AX ESS2 GABRR2 LINC00574 EIF3G BDH2 CEP85 GABBR2

Set: CPC006 SKM1 6H-bms-536924-11.1
